# Genome-Wide Stress Response Fibroblasts GSE55784 3

Organism: Mus musculus
Source: Enrichr library RNAseq Automatic GEO Signatures Mouse
Set type: genes differentially expressed between conditions of a GEO RNA-seq study

Up-regulated or higher (250):
9930111J21Rik1, Abl2, Abtb2, Acot4, Acvr1, Afg2a, Akirin2, Ankrd50, Arhgef2, Arid5b, Bnc1, Atf4, Atxn2l, B4galt5, BC022687, Bcl10, Bcl2l1, Bcl6, Bdkrb2, Bdnf, Bmal1, Btg1, Cars1, Casc3, Cdc42ep1,
Cdc42ep4, Cdca4, Cebpb, Cfap43, Chka, Chst11, Ciart, Cited2, Clcf1, Clcn6, Cldn4, Clk3, Cln8, Cobll1, Coq10b, Creb5, Csf2, Csf3, Csnk1e, Cttnbp2nl, Cyp51, Daam1, Dgkh, Dlgap1, Dot1l,
Dusp10, Dusp16, Dusp4, Eaf1, Ell, Epha2, Ereg, Ern1, Errfi1, Erf, Eva1a, Fbxo28, Fdft1, Flnb, Fnip2, Fosl1, Fosl2, Foxc2, Foxf2, Foxg1, Foxs1, Gab2, Garre1, Gata4, Gcnt2,
Gcnt4, Rgs16, Gdnf, Gem, Gfod1, Gm12291, Gm15483, Gm20521, Gm5449, Gm7008, Gprc5a, Gse1, Has2, Hinfp, Hipk2, Hivep2, Hk2, Hlx, Hmgxb3, Htr2a, Ier2, Ier5, Ier5l, Iffo2, Ifrd1,
Il11, Il17ra, Il6, Ing5, Irf2bpl, Irs2, Jund, Kansl3, Klf13, Klf16, Klf5, Klf9, Lhfpl2, Lonrf1, Lrp8, Lss, Lyset, Lzts3, Maff, Mafg, Maml1, Mapk6, Mast4, Mef2d, Mical2,
Mnt, Mvd, Myo10, Nab2, Ndel1, Nfe2l2, Nipal1, Myc, Notch2, Nr1d1, Nr4a1, Nrg1, Nt5dc3, Nupr1, Optn, Oser1, Osgin1, Pakap, Pax3, Peak1, Per1, Per2, Pfkfb3, Pgm1, Phf13,
Phlda1, Phospho1, Pim3, Pip5k1a, Plekhg3, Plekhm2, Plekho2, Plk2, Plk3, Pmvk, Ppp1r15a, Ppp1r18, Prickle1, Prkx, Ptgs2, Ptpn12, Pvr, Pxdc1, Pxn, Rab3gap2, Rapgef2, Raph1, Rbpj, Rbpj-ps3, Rcan1,
Rdh11, Rhbdf2, Rhou, Rnf19b, Runx2, Sat1, Sde2, Sertad2, Sgms2, Shb, Siah2, Sipa1l2, Six1, Slc20a1, Slc23a2, Slc25a25, Slc25a37, Slc2a1, Slc30a1, Slc3a2, Smad2, Smad3, Smcr8, Smim3, Smurf1,
Socs5, Sphk1, Sprtn, Srfbp1, Tbc1d1, Tbc1d9, Tgif1, Thbs2, Tiam2, Tle3, Tmc7, Tmcc3, Tnfaip3, Tnfrsf12a, Tnip2, Tollip, Trib1, Trim32, Trp53bp2, Tsc22d1, Tubb2b, Uap1, Ubc, Usp22, Usp36,
Utp15, Vasn, Vps18, Vps37b, Vps37c, Wnt7a, Yrdc, Zbtb21, Zbtb39, Zbtb7c, Zeb2, Zfand2a, Zfp105, Zfp142, Zfp184, Zfp212, Zfp263, Zfp36l1, Zfp36l2, Zfp516, Zfp592, Zkscan6, Zswim4, Zswim6, Zxdc

Down-regulated or lower (250):
Ly75, Ypel4, Zfp40, Adam21, Gm13333, Zbtb5, Atoh8, Parp14, Mrgprf, Vmac, Gm2619, Nynrin, Actg2, Zfp1008, Nol4l, Prox2, Gm5141, Oas1c, Pnma8b, Zfp41, Espnl, Fam227a, Nudt7, Slc35a5, Arg2,
Gm14399, Islr, Rps18-ps3, Hoxd4, Hykk, Lrrc56, Osr2, Ugt1a1, Extl2, Prdm11, Arrdc4, Ksr1, Chst15, Tmc3, Ltb4r1, Mmgt2, Gm12335, Xkrx, Nacc2, Zfp862-ps, Gm42878, Sptbn2, Sfrp2, Hspa1b, Phf11c,
Kcnk2, Bmf, Nxpe3, Nefh, Ago1, Gm8113, Mapt, Cyp2s1, Slc43a2, Rorc, Klhl42, Rasl11a, Slc60a2b, Rnf145, Gm14391, Amy1, Chst12, Pdcd4, Gm29603, Rpgrip1l, Gm7609, Elmod3, Tmem101, Trim21, Gm43302,
Gpr68, Lrp4, H6pd, Apln, Phf7, Csprs, Gm15163, Gm15128, Zfp667, Gm5989, Txnip, Ccdc146, Rnf43, Ifit3b, Akap17b, BC035947, Ncoa4-ps, Napepld, Nipal3, Zfp251, AC132444.1, Gm4841, Gm16574, Bmal2, Ccdc9b,
Sec14l5, Sbk1, Dixdc1, Tvp23a, Mfap5, Sult6b1, Rassf3, Fzd1, Pcyox1l, Ulk2, Ubxn2b, Klf2, Angptl2, Thsd1, Gas1, Fam217b, Galnt12, Sfi1, Asic1, Hs3st3b1, Adam5, Gm8369, Neb, Evc, Gm13302,
Ikbke, Ocln, Daam2, Pdf, Gm6829, Rgs3, Ppp1r3b, Slc25a23, Amer1, Oas2, Entpd7, Lifr, Narf, Dll1, Vamp5, Ccdc77, Eid2b, Gm14400, Coil, Pmp22, Mylip, Dnajc28, Txndc11, Scn2a, G430049J08Rik,
RP23-154H18.2, Ppp1r3d, Lpar6, Mapda, Efcab8, H2-DMa, Ermard, Slc35f3, Dcst1, AC149090.1, Hoxd3, Mgst2, Vamp1, Oas1b, Gm18609, Zfp808, AC125149.3, AI464131, Etaa1, Rint1, Cacnb4, Slc39a10, Irgm2, Zfp324, Senp8,
Mbd4, Marf1, AA415398, Tpcn1, Ska2, Gm14412, Accs, Slc16a5, Fndc10, Gm43802, 2310030G06Rik, Tmt1a, Tet1, Irak4, Trpm5, Zfand1, Arl6ip1, Ntn4, Tmem18, Pgcka1, Pfkfb1, Gpr173, B230217C12Rik, Jmjd4, Gm5970,
Papolb, Dynlt1c, Gpr155, Igf2r, Has3, Gm6548, Gm12250, Gm5113, Mapk14, 1600014C10Rik, Ankrd16, Get1, Fzd2, Tmem19, Tram1l1, Lca5l, 5730596B20Rik, Hpn, Tor1b, Rgs9bp, Sp110-ps1, Myrfl, Rhbdl3, Catsper2, Cd46,
Enpp5, Gjb5, Zkscan2, Megf9, Gm7980, St6gal1, Adam8, Slc29a3, Zfp61, Snn, Zfp607b, Sycp2, Smim5, Ms4a4c, Npy4r, Tlr3, Skida1, Paqr5, Cstad, Gbp11, Hexim1, Gper1, Rnf135, Ddb2, Mlec

Study: GSE55784
